Bisphenol A-610 mg/kg in Corn Oil-Rat-Bone marrow-1d
Rattus norvegicus, Enrichr library DrugMatrix

Set type: genes differentially expressed in rat or human cells and tissues after a compound
Resource: https://ntp.niehs.nih.gov/drugmatrix/

Up-regulated or higher (313):
Jade1, Hmgb2, Scn4a, Selenop, Rpl21, Arl8a, Utp3, Ndufs7, Npm1, Stat2, Dnpep, C1qb, Gpsm3, Gstp1, Atp6ap2, Tnf, Msrb1, Ppp1cc, Akr1a1, Rgs19, Gars1, Nap1l4, Creg1, Rraga, Idh3g,
Pnrc2, Csde1, Cd320, Tomm22, Rps3a, Banf1, Stradb, Asns, Gpc1, Pcna, Cox5a, Xpo7, Psmg1, Deaf1, Myadm, Psma5, Nme1, Mrpl45, Faap24, Racgap1, H1f0, Slc7a7, Rpl23, Gapvd1, Bpgm,
Isca2, Rbm17, Pklr, Sft2d1, ARD1, Cox7a2l, Gga3, Ciapin1, Ttyh3, Tmed10, Wbp2, Cd63, Papss1, Osbpl9, Rps6, Dohh, Taldo1, Zfp36l2, Vim, Pik3cd, Psmc1, Anp32e, Fam89b, Exosc4, Pop7,
Marcks, Ctdsp1, Ctss, Pld2, Tob2, Sf3b2, Ndufb8, Sub1, Polr1h, Ypel4, Dpm2, Maf1, Lamtor1, Gss, Atp5mc3, Mob2, Fbh1, Atosb, Trappc1, Atp6v1c1, Spc24, Gtf2b, Hapln1, Alox15, Txnip,
Tle5, Prelid1, Rps20, Med1, Copz1, Mpp1, Pgam1, C1qc, Psma6, Farsb, Furin, Atp1a3, Ppa1, Bacc1, Alad, Stmp1, Hacd2, Tmem50a, Mrps5, Lsp1, Fbxo7, Macroh2a1, Cd47, Cdc42, Mkrn1,
Mrfap1, Mmp9, Prdx2, Snx3, Fcna, Mpst, Fam98a, Mbd3, Sparc, Dek, Cdr2, Pdcd6ip, Mob1a, Mrpl16, Ckap5, Nedd4, Tbca, Fech, Sod1, Puf60, Arhgdib, HIST1H4B, Mrpl17, Bzw1, Bnip3l,
Mat2b, Exoc3l4, Psmd11, Comp, Dlgap5, Prg2, Psme1, Alox5ap, Lyl1, Hbs1l, Polr2g, Msl2, Pip4k2a, Col9a2, Tprg1l, Ap1s2, Chd3, Capg, Canx, Bri3, Hipk1, Cyb5a, Tubb5, Asic3, Smpd1,
Fip1l1, Supt16h, Eif4g2, Atp5po, Map4k2, C1qa, Urod, Txn1, Nup88, Ppp2r5c, Mrps12, Rack1, Gypc, Vdac2, Rgr, Bcas2, Git2, Ube2r2, Ddx6, Rheb, Anapc15, Tor1aip1, Srgn, Sart3, Ostf1,
Slc25a3, Gpnmb, Septin1, Psmb3, RGD1564906, Ap2m1, Nedd8, Mrpl18, C1h11orf58, Col10a1, Pola2, Fcgrt, Ctnnbl1, Rab38, Dhrs1, Serp1, Cma1, C5ar1, Cxhxorf38, RT1-Da, Nherf1, Dusp2, Kansl2, Atp13a1, Ppp3ca,
Pias1, Smox, Serpina3m, Dynll1, Sumo3, Cebpd, Cpne3, Alas2, Pnp, Mtarc2, Ypel3, Cdca8, Hemgn, Uqcrc2, Cndp1, Dhx16, Ubqln4, C1qbp, Notch2, Kdelr1, Camk2g, Ndufaf8, Zfx, Sae1, Dennd4b,
Cd53, Ccl6, Snrpa, Acaa2, Ldha, Tubb4b, Usp5, Mcm3ap, Ucp2, Scoc, Rpl39, Ddx27, Orm1, Rbm22, Lypla2, Rpl12, Fancd2, Guk1, Coa5, Rai14, Rps17, Cdk1, Acp5, Iqgap3, Erp29,
Tmem176a, Clns1a, Rps19, Mrps16, Ola1, RGD1561181, Rnf10, Ndufb11, Mgst1, Med25, Cdkn2c, Prf1, Pttg1ip, Rtl8a, Brd2, Urah, Rhog, Ppp1r18, Dapk1, Atp5mc2, Phospho1, Hp, Pkd2, Kat2b, Slc6a18,
Smco4, Thpol1, Gpbp1, Rsad2, Tuba1b, Atp5pb, Itpa, Wdr83os, Acyp1, Mdc1, Tcp1, Psmc5, Mgat3

Down-regulated or lower (287):
Pecr, Smap2, Zfand6, Atp5mf, Xpo1, Med24, Ran, Auh, Btf3, Csrp1, Rpl29, Stk38, Tpt1, Eif5b-ps1, Lcp1, Nr1h2, Uqcrh, Ceacam1, Atp6v0b, Tardbp, Tpcn1, Sert1, Hspa8, Hnrnpa1, Cic,
Glul, Gch1, Mta2, Nisch, Tfam, Arl6ip5, Cxcl12, Rnf130, Hspa5, Sod2, Cnot10, Cd44, Nudt4, Ldhal1, Rbbp7, Ddx50, Dhx38, Carhsp1, Lcp2, Rpia, Prpf38b, Dstn, Mier1, Dazap1, Rb1,
Lcn2, Zcchc10, Use1, Wdr13, Ifrd1, Rnps1, Glod5, Osbp, Cstb, Rnasek, Tgoln2, Mxd4, Rpl35a, Rpl32, Uba2, Akap17a, HIAT1, Snrpb, Vdac3, Rpl6, Uso1, Lgals3, Fbxw5, Acta2, Nop10,
Mmp14, Sars1, Nmnat3, Mki67, Pck2, C1h9orf40, Ndufb7, Zcchc7, Rps7-ps20, Bola1, Gripap1, Rpsa, F5, Psmb4, Limd2, Rbm3, Ywhah, Akap8, Lgalsl, Dnajc9, Prr13, Pabir1, Nup107, Pkn1, Tmed2,
Rbm10, Slc30a9, Usp32, Srsf5, Fgl2, Ube2b, Os9, Tm9sf1, Hnrnpu, Atp5f1c, Ptpn18, Mrpl53, Tmem14c, Ddx39a, Mag, Top1, Ppp1r21, Cox7b, Sdcbp, Tagln2, Marchf6, Ncapd2, Syvn1, Serf2, Emb,
Cdipt, Manf, Gp5, S100a4, Vsir, Park7, Chordc1, Akap8l, Gdi2, Cr1l, Nlgn2, Snw1, Sptbn1, Adora3, LOC366772, Rbm8a, Dnmt1, Nfe2, Memo1, Myo9b, Brd7, Rps5, Hk1, Rsbn1, Topbp1,
Skap2, Tfrc, Septin5, Bcap31, Raly, Akt1, Src, Mcm5, Dync1i2, Abcb6, Cavin2, Cdca4, Rab27a, Cdc25b, Cnppd1, Abcb10, Rps15, Gmfg, Zc3h15-ps3, Tacr1, Cdc50a, Arap1, Chchd3, Nup210, Axin1,
Myh9, Cd37, Zfp260, Plbd1, Smad5, Clta, Krcc1, Eif4a1, Haus4, Sh3bgrl3, Pglyrp1, Psme4, Fhl1, Pdia3, Ybx1, Rps11, Cops2, Tcp11l2, Adsl, Fam117a, Wdr1, Atp5f1a, Ogt, Abtb1, Jchain,
Stmn1, Tpm4, Brk1, Selenof, Pts, H2az2, Hmgb1, Cpeb4, Ptpn11, Arf5, Bst1, Hnrnpm, Cbln2, Khk, Cotl1, Eif5, Kpna3, Fcnb, LOC120102456, Fgf9, Npy, Inhbe, Rnaset2, Popdc2, Gabarap,
Hprt1, P4hb, Itgb1, Hnrnpk, Rps8, Ankrd13c, Nfe2l2, Gclc, Gusb, Anxa1, Dusp7, Nme2, Ncaph2, Sfpq, Hmbs, Rasa3, Mif, Chtopl1, H2ax, Fbxo9, Swi5, Ca2, Vwf, Unc93b1, Cltc,
Hmga2, Tbce, Lyz2, Ssx2ip, Pacc1, Arpc1b, Son, Igfbp5, Fam111a, Arrb2, Fam120a, Diaph1, Rbm39, Eef1g, Ube2j2, Ewsr1, Eef1b2, Hypk, Septin2, Atp5mc1, Zfp638, Wipf1, Uckl1, Fth1, Akap12,
Coxfa4l3, S100a9, Prph, Hmgb2l1, Jmjd1c, Tln1, Cnn2, Ybx3, Ppp1r9b, Ccnt2, Tacc3, Trir
